Organism: Homo sapiens
Source: Enrichr library LINCS L1000 Chem Pert
Set type: genes differentially expressed after treatment with a drug or compound
Resource: https://clue.io/

Up-regulated or higher (53):
APOC2, GLI2, EXTL3, HOXB8, CHMP6, NPC1, ITGA8, AIP, FBXO9, CDH6, URI1, MRPL19, CEP290, CORIN, CDV3, AMACR, AGFG2, DICER1, ADRB3, ADAMTS7, SPDL1, EIF4E2, ALMS1, HDAC6, CTBS,
EPO, CHI3L1, HSPG2, BHLHE40, BFSP1, RXYLT1, DAG1, LSM14A, NPRL3, DDIT4, APPBP2, FKBP4, CDK5R1, TNIP1, GTSE1, TCF12, HEMK1, CALU, DPP6, CA4, ABHD2, PDE4DIP, EIF3M, VCAN, P4HTM,
CUL3, ESR1, CLCA2

Down-regulated or lower (15):
GPATCH3, TFDP1, ARMC8, CHRDL1, FUBP1, ADGRA2, ANKRD27, NOTCH1, KCNMA1, PCLAF, CLCN7, ID4, CBFA2T2, PTGER4, ZNF329

Gene list: CPC020 VCAP 6H-metaproterenol-10.0
